BRD-K73775927
Homo sapiens, Harmonizome dataset LINCS L1000 CMAP Chemical Perturbation Consensus Signatures

Set type: small molecule perturbation
Association: gene-small molecule associations by differential expression of gene following small molecule perturbation
Measurement: gene expression by L1000 assay

Increased expression (283):
IL13RA1, IKBKB, DEPDC5, MAN2B1, SLC16A6, MCM3AP, GPR161, COQ4, SIRT7, FHIP2B, KATNIP, NUP188, GON4L, MAU2, HERC2, GOSR1, C6orf47, IPO9, ZNF609, INTS9, MGRN1, VPS33B, TRAF3, SLC38A10, SLC6A2,
TXNRD2, KIR3DL1, ABCC1, NPLOC4, LEP, NUDT18, MTMR1, GMIP, GCNT3, LARP4B, KRT76, PTBP1, SETD4, NR2F1, KIF24, PER2, CSNK1D, HELLS, PLA2G7, TRAM2, PPRC1, MTNAP1, FYCO1, OSBP2, STX4,
SMARCC1, QRICH1, GGA2, CLEC16A, TRAPPC10, CLCN7, NOC4L, ZNF562, ACOT11, MYO7B, FANCC, ADGRG6, RAI14, SNX27, DENND1B, OR7A17, TAF15, GTF3C1, PIK3C2B, IQCE, GOLGA1, TRAPPC14, LRP8, KIAA0753, ZNF180,
DENND5B, SLC61A1, ATXN8OS, PITPNA, PTPN18, AFF1, RGP1, RHOT2, SPRED2, PGS1, SNTB2, PLEKHS1, PER3, CHPF2, TP63, SRGAP3, LRP4, VPS72, IMPDH1, REEP4, TIMELESS, GNB3, ZC3H4, AP3D1, AKT1,
NFATC2IP, VPS9D1, MED12, ATP13A1, CDK2, CHAF1B, CITED1, RAB36, DUSP4, SMG7, HDAC4, BAG1, PSMD11, RGL2, MAN2C1, SRSF6, DDB1, PLEKHA6, MOGS, ARHGEF15, DHX30, XPO6, OR7A10, VARS1, ARMH3,
ADPGK, OR3A3, CETN1, RPL10, ABCC5, PDCD11, RNF186, E2F3, SUGP1, MTG1, RAD54L2, NFIC, RANBP3, CHAF1A, QTRT2, PLIN1, LINS1, TOE1, DNMBP, RNF123, SFMBT1, ZNF510, DCP1A, NFX1, RPL23A,
WDR77, ENTREP3, RABEP2, RBM41, RUFY1, SETD5, MST1, GCN1, WDR6, ERCC3, AQP7, ZNF671, DCAF1, ACIN1, RPL4, AP1B1, SNAPC4, KRI1, TFF1, PALB2, ETV1, MOK, DGCR8, IKBKE, RAB15,
CRHR1, CLK2, C10orf88, XPC, PARP1, SLC2A11, EIF6, ZBTB40, BIN3, EPHB1, DNAAF8, LYZL6, DKC1, INSRR, LCAT, KIF5C, TMEM164, GMEB1, RPS26, CEP131, RPL13P5, PARP4, HS2ST1, OCA2, MAP4K1,
SNRNP70, DENND4B, RNF216, ELK4, ZNF446, ZNF221, JAG2, PI4KB, GINS3, PWP2, MDC1, VPS16, DYNC1H1, MTOR, SMARCC2, CIAO3, CTSZ, JMJD7, TCF3, PIWIL2, LUC7L, ILF3, IPPK, E2F4, INPP1,
ABCF3, FANCI, PRRC2B, HGS, RNF24, NOP14, TREML2, ANKFY1, ABCG2, POU2F1, ABCA7, CUX1, SRRT, TUBGCP5, MC4R, AGBL2, ABCF2, DHX16, NOLC1, KCNJ6, CRYBG1, NHLRC2, E4F1, CDK5RAP2, TMEM131,
RDH5, CUEDC1, SYNRG, CYBC1, MECP2, CX3CL1, SCAMP4, IL3RA, RPS23, ENGASE, DDX23, SERPINB13, MYO1E, AP3B1, NF2, CNOT1, PRR14, OGFOD2, FAM153A, MUTYH, CLBA1, GGTLC1, RBM8A, FAM168B, LRIG1,
FAM222B, POLR3E, CRTC3, KRT85, SETD1A, EXOG, BAZ2A, DLG5

Decreased expression (190):
GADD45B SEM1 IFITM1 MYL12A KIT REEP5 RWDD1 HDAC2 PCSK2 SUCLG1 CCND2 CD69 MYL12B TPM1 PIGK MYH3 IFITM3 EIF3H GPR18 APBB1IP RGN RSRC1 IFITM2 PRKAB2 KDELR2
TSPAN14 CDKN3 ACTC1 SOCS3 CCL21 ACTA1 EVI2A UROS GGH DPM1 CSNK1G3 UGCG OSBPL8 TMED7 ELOC NTAQ1 KCNE4 ABCB4 ACTR3 FEZ1 KLHL24 GNG7 ICAM4 ESD ACAT1
CFAP20 CYTIP TOP2A MAD2L1 NR1H2 SELENOW IFIT1 FTL ACTN2 CXCL13 ATF2 PRSS8 DDX50 BPHL ART1 CNGB3 SERPINI1 AP3S1 CUL2 NDUFB5 ADAMTS8 GTF2H5 MRPL44 APAF1 CPNE3
GRM5 SAMHD1 ATP6V1C1 NDUFS1 SNRPB2 AOX1 HMGB2 FPR1 PPP1R15A NTAN1 APOBEC3G SIRT5 UBE2V2 FYN RRAS SKP1 POP4 COX17 ACTR10 PLPBP MICU1 TNFRSF1B FFAR3 COXFA4 BCL2A1
SELL CD79B CDKN2D GCH1 PENK RBFOX1 ITGB1BP1 TBC1D29P MIS18BP1 MCUB ADSL AIF1 OLFML3 ZPR1 ORC4 ANXA6 SUPT4H1 PTTG1 SERPINA7 DLG2 TMEM70 GUK1 HSD17B11 THYN1 PSMG2
BAAT SULT2A1 ARPC1A PFDN4 GCA COX7A2L N4BP1 TNNC2 CCDC59 TMEM126B CD300A CD46 UBE2K CCDC90B MRPL49 EIF2S2 POLR2G CCNB1IP1 GPN3 SNX2 ITM2A DOK2 SAMSN1 MYOT BUD31
TM9SF4 GPR183 HSPE1 IFRD1 PPP2CA CYP3A4 COMMD9 COPB1 LBH ANO3 AK5 JAM3 PSMA3 USP1 PINLYP GMFG ZNF277 UBE2D1 ST6GALNAC5 HSPA1A TRMT112 ENOPH1 APOBEC3B RORA PRKCB
NAA16 TAGLN SNRPD2 CD48 CDH13 LDHA TSLIG2 UTP20 CKM NINJ2 SH3YL1 GMFB ATP5F1C MGMT RAB8B
